CPC010 HCC515 6H-desoximetasone-10.0
Homo sapiens, Enrichr library LINCS L1000 Chem Pert

Set type: genes differentially expressed after treatment with a drug or compound
Resource: https://clue.io/

Up-regulated or higher (57):
- UTP25 (UTP25 small subunit processome component)
- BTBD2 (BTB domain containing 2)
- DSP (desmoplakin)
- ADRA2B (adrenoceptor alpha 2B)
- HBS1L (HBS1 like translational GTPase)
- GLP2R (glucagon like peptide 2 receptor)
- C11orf71 (chromosome 11 open reading frame 71)
- IL16 (interleukin 16)
- GABBR2 (gamma-aminobutyric acid type B receptor subunit 2)
- FAH (fumarylacetoacetate hydrolase)
- PRCP (prolylcarboxypeptidase)
- APOA1 (apolipoprotein A1)
- ARSL (arylsulfatase L)
- AMDHD2 (amidohydrolase domain containing 2)
- SMNDC1 (survival motor neuron domain containing 1)
- COPZ2 (coat protein complex I subunit zeta 2)
- GIT2 (GIT ArfGAP 2)
- TRPM3 (transient receptor potential cation channel subfamily M member 3)
- TRIM13 (tripartite motif containing 13)
- CCDC59 (coiled-coil domain containing 59)
- ANXA7 (annexin A7)
- GRM5 (glutamate metabotropic receptor 5)
- PRDX1 (peroxiredoxin 1)
- INVS (inversin)
- BAD (BCL2 associated agonist of cell death)
- ARFIP1 (ARF interacting protein 1)
- KIF2C (kinesin family member 2C)
- APBA1 (amyloid beta precursor protein binding family A member 1)
- HAUS5 (HAUS augmin like complex subunit 5)
- FRZB (frizzled related protein)
- TBC1D1 (TBC1 domain family member 1)
- WIPF2 (WAS/WASL interacting protein family member 2)
- ADA (adenosine deaminase)
- ADH5 (alcohol dehydrogenase 5 (class III), chi polypeptide)
- ATP2B1 (ATPase plasma membrane Ca2+ transporting 1)
- GNG5 (G protein subunit gamma 5)
- LGI1 (leucine rich glioma inactivated 1)
- SMYD3 (SET and MYND domain containing 3)
- LAP3 (leucine aminopeptidase 3)
- PROM1 (prominin 1)
- AP3S2 (adaptor related protein complex 3 subunit sigma 2)
- ARID5B (AT-rich interaction domain 5B)
- AURKA (aurora kinase A)
- ADRA1A (adrenoceptor alpha 1A)
- WASHC3 (WASH complex subunit 3)
- EPS15 (epidermal growth factor receptor pathway substrate 15)
- MTMR1 (myotubularin related protein 1)
- ANKRD26 (ankyrin repeat domain 26)
- RNF34 (ring finger protein 34)
- KDM4C (lysine demethylase 4C)
- NR2F6 (nuclear receptor subfamily 2 group F member 6)
- ADRA2A (adrenoceptor alpha 2A)
- EHD2 (EH domain containing 2)
- DNAJA2 (DnaJ heat shock protein family (Hsp40) member A2)
- KIF1B (kinesin family member 1B)
- B4GALT7 (beta-1,4-galactosyltransferase 7)
- CLSTN3 (calsyntenin 3)

Down-regulated or lower (78):
ABCA5, ABHD6, ACSBG1, ADAMTS7, ADAR, AFF1, AMACR, ANK2, API5, ARID1A, ARID3B, ARL2BP, ATP6V1C1, BHLHE40, BMP7, CACNA1I, CALU, CARMIL1, CCHCR1, CCL5, CDC14B, CDC42, CHAT, CLDN7, CMAS,
COL8A1, CPNE6, DDX18, DLEC1, EHMT1, EN2, ERVMER34-1, FDFT1, FGFR4, GFAP, GGCX, GOLGA2, GPRASP3, HDAC6, HDC, HDLBP, HHEX, ID4, IMPG1, INO80B, KCNK5, LHX1, MDN1, MELK, NPM1,
NPR2, NPRL2, NPRL3, NQO1, NR3C1, NRCAM, NSUN5P1, PEA15, PGRMC1, PLXNA1, PRKAR1B, PRR5, PSMC6, PTPN13, RAC2, RECK, SEC61A2, SH3BP5, SIKE1, SNTB2, SOS2, TCERG1, TFAP2A, ULK2, USP22,
XBP1, ZSCAN12, ZSCAN16
